# CPC013 SKB 24H-BRD-K76236182-10.0

Organism: Homo sapiens
Source: Enrichr library LINCS L1000 Chem Pert
Set type: genes differentially expressed after treatment with a drug or compound
Resource: https://clue.io/

Up-regulated or higher (52):
- DNPH1 (2'-deoxynucleoside 5'-phosphate N-hydrolase 1)
- ITGB3 (integrin subunit beta 3)
- PNLIPRP2 (pancreatic lipase related protein 2 (gene/pseudogene))
- DIMT1 (DIM1 rRNA methyltransferase and ribosome maturation factor)
- BBIP1 (BBSome interacting protein 1)
- ANXA11 (annexin A11)
- CALM3 (calmodulin 3)
- AMDHD2 (amidohydrolase domain containing 2)
- GRIN1 (glutamate ionotropic receptor NMDA type subunit 1)
- KRIT1 (KRIT1 ankyrin repeat containing)
- DPY19L2P2 (DPY19L2 pseudogene 2)
- GAPDH (glyceraldehyde-3-phosphate dehydrogenase)
- CRYGB (crystallin gamma B)
- L1CAM (L1 cell adhesion molecule)
- CREM (cAMP responsive element modulator)
- CD47 (CD47 molecule)
- CHIC2 (cysteine rich hydrophobic domain 2)
- DHRS12 (dehydrogenase/reductase 12)
- ABCE1 (ATP binding cassette subfamily E member 1)
- PPARG (peroxisome proliferator activated receptor gamma)
- CHRNA2 (cholinergic receptor nicotinic alpha 2 subunit)
- CCL18 (C-C motif chemokine ligand 18)
- AKAP10 (A-kinase anchoring protein 10)
- NR2F6 (nuclear receptor subfamily 2 group F member 6)
- FBXO11 (F-box protein 11)
- PMPCA (peptidase, mitochondrial processing subunit alpha)
- TATDN2 (TatD DNase domain containing 2)
- CRYGC (crystallin gamma C)
- KNOP1 (lysine rich nucleolar protein 1)
- ST3GAL6 (ST3 beta-galactoside alpha-2,3-sialyltransferase 6)
- CACNB1 (calcium voltage-gated channel auxiliary subunit beta 1)
- EHMT1 (euchromatic histone lysine methyltransferase 1)
- PRSS23 (serine protease 23)
- ELAVL4 (ELAV like RNA binding protein 4)
- RARB (retinoic acid receptor beta)
- SMAD3 (SMAD family member 3)
- EIF2B3 (eukaryotic translation initiation factor 2B subunit gamma)
- CHML (CHM like Rab escort protein)
- IMPG1 (interphotoreceptor matrix proteoglycan 1)
- COPS8 (COP9 signalosome subunit 8)
- ANK2 (ankyrin 2)
- PMP22 (peripheral myelin protein 22)
- KIT (KIT proto-oncogene, receptor tyrosine kinase)
- NPBWR2 (neuropeptides B and W receptor 2)
- LDB3 (LIM domain binding 3)
- EPS8 (EGFR pathway substrate 8, signaling adaptor)
- ATP6V0E1 (ATPase H+ transporting V0 subunit e1)
- C14orf93 (chromosome 14 open reading frame 93)
- AKT1 (AKT serine/threonine kinase 1)
- CCL5 (C-C motif chemokine ligand 5)
- EHD3 (EH domain containing 3)
- DDAH1 (dimethylarginine dimethylaminohydrolase 1)

Down-regulated or lower (16):
- ABCD3 (ATP binding cassette subfamily D member 3)
- ACKR4 (atypical chemokine receptor 4)
- ARHGAP28 (Rho GTPase activating protein 28)
- ASGR1 (asialoglycoprotein receptor 1)
- BIRC3 (baculoviral IAP repeat containing 3)
- BRD4 (bromodomain containing 4)
- GABRA4 (gamma-aminobutyric acid type A receptor subunit alpha4)
- GP6 (glycoprotein VI platelet)
- ITGB4 (integrin subunit beta 4)
- KIF18B (kinesin family member 18B)
- NPM1 (nucleophosmin 1)
- RECK (reversion inducing cysteine rich protein with kazal motifs)
- SLC19A4P (solute carrier family 19 member 4, pseudogene)
- TUBB6 (tubulin beta 6 class V)
- ZNF783 (zinc finger protein 783)
- ZNHIT2 (zinc finger HIT-type containing 2)
